Perturbed factor: PPARG (DataSet_03_456)
Species: Homo sapiens
Database: KnockTF
Method: differential expression after knockdown or knockout of a transcription factor or cofactor; direction is not given

Most changed genes, in the source's order (500):
TEKT1, CSN1S1, SLC24A5, KRT6A, CD7, SPINK2, C14orf39, ABCA12, CDH3, CLEC18C, ACTN3, MTTP, SCG2, GGTLC2, KCTD19, SPAG17, TM4SF4, CD200R1, GFRA2, MKX, MS4A7, NCKAP1L, NMUR1, SERPINB10, KRT5,
IFNA1, LTF, PDE11A, IGDCC3, TMEM132E, TTC24, ZFP91-CNTF, NIPAL4, DMRT1, ELAVL2, AQP7, MUC6, FMO2, CALN1, CDH1, SACK1C, FGF20, GRIN1, HSD11B2, KRTAP5-2, SYT16, TCAM1P, TTLL6, CES1, ADCYAP1,
ANO4, KCNJ10, ZSCAN4, SERPINE3, BEND4, CALCB, IL10RA, IP6K3, KLHL30, PAX9, PPEF2, TTC29, UNC5D, USP43, RAB11FIP4, CD209, MFAP5, CHRNA3, PNCK, ERN2, ALOXE3, CAPN8, CLIC5, GPR18, IHH,
SLC8A2, SULT1C2, TBX4, BTK, KCNJ8, PSG2, ATP2B2, GRIP1, PACRG, TACR1, ARG1, DTX1, AVPR1B, BARHL1, CD8A, FAT3, FRZB, HLA-DOA, MUSK, NAT2, NUP62CL, OLFM3, PPP2R2B, SLITRK6, USP17L2,
WDR49, GLS2, FABP5P3, S100P, CLCA4, KLC3, OTOA, TMEM200C, FOXD4L4, PLCH1, ZMAT4, LINC03040, ONECUT2, ATP8B4, CD226, FAM74A3, PHYHIPL, SLC22A1, ITIH2, KRT14, ADAM21P1, C2CD4C, CACNA1G, CHODL, CX3CR1,
ESRP1, FRMPD4, ACKR5, HTR6, IKZF1, ITPK1-AS1, KRTAP5-8, MAGEL2, NEURL3, OR2AT4, PIK3R6, POTEF, ROR2, SPEF1, SYCP1, TAS2R13, TTC23L, TMEM179, HEPACAM2, KLHL32, SAMD3, JPH4, BTC, CALR3, CNTN3,
F13B, IGFL4, OPN5, SP5, TLX2, WNK2, CDR1, CIDEA, HLA-DRA, ADH4, CXCL14, SCGN, SLC38A8, CLEC1B, NKX6-2, PLP1, MYCNOS, LCNL1, CTLA4, NRN1L, KRT81, ABCC6P1, ATP10B, CCDC54, CD53,
CDH18, DLEU7, F13A1, FGF17, SLEAR, GBX1, HPGD, KIF1A, KRT78, PAK6, PCDH15, PDZRN4, PLN, RFPL4B, SCUBE1, SHH, SHISA9, SLC4A9, SMCR5, SMTNL1, SPTB, TMEM130, ZNF280A, CD244, RASGRF1,
CCL27, HYAL4, FCGR1BP, NHERF4, PLA2G5, IL17C, CPNE9, EIF4E1B, KCNJ6, RANBP3L, HOXD1, GRHL3, ANXA8, CPNE4, KCNK7, GCK, ARHGEF38, C2orf72, CLCNKA, CLEC4G, LDHC, NEU4, MUC12, PYGM, UBD,
FAM27B, RSPO3, TH, THBS4, GDAP1L1, NR1I2, RAB19, SLC5A9, SLC6A1, TMEM151A, LINC02901, GRM8, SLAMF7, ENPP6, GJB4, SFTPB, WDR17, C9orf153, NAA11, PSG6, SPACA4, TOMM20L, SH2D1B, KRT16, BST1,
TRPM1, ANKRD31, CACNA1H, CALB2, CENPVL1, CNKSR2, CRYBA4, CYP2W1, DNAH9, DNM1P35, ENPEP, FAM66E, FCRL6, FRMPD2, GPM6A, GPR22, MGAM, NFAM1, OXER1, PGA4, PNLDC1, POM121L10P, SIGLEC1, SV2C, SYT5,
TBPL2, TGM3, TMPRSS11B, TRIML1, TRPC3, UNC45B, VN1R5, COX4I2, SPANXN3, TOP1P1, UBE2MP1, LRRN4, FAM41C, C3orf49, SCNN1B, LCN15, C10orf90, FNDC7, TCP10L, ALDOB, CLEC7A, CLRN3, LRRC38, SLFN12L, IRF8,
ACP5, MYL2, COL28A1, FOXD4L3, GSDMC, LHFPL1, MT1G, OLFML1, PLSCR2, C4orf36, DPEP1, YBX2, PIPOX, OR2H2, KRT34, SLC14A2, ATP6V0A4, PLXDC1, DES, GLP2R, ENTPD2, CCL8, INE2, RAMP1, ELAVL3,
FAM133A, FOXD4L6, GJB7, HDC, HEPACAM, MAB21L1, NPY6RP, PPARGC1A, PRSS12, SCN4A, SPDEF, TMEM125, TMEM176A, WNT16, ZPLD1, RPTN, TPPP3, NCR3, PIP, NR0B1, TP63, ITGAL, LEF1, ABO, DGCR5,
RAB25, APOBEC2, ECEL1P2, BCL11A, LCN6, ATP1A2, CES3, DRD2, KCNC1, RNASE13, TMEM139, TRPM8, XKR9, ZSCAN10, ACTG2, ASPA, NPNT, CCDC8, SIGLEC5, TCN1, CPA3, FGF18, PLA2G1B, MAP1LC3C, CIMAP1C,
OR5K2, SEZ6, TSPO2, CARNS1, KLHL38, CAPN12, RNF133, IRX2-DT, ATP1B2, HPCA, CLUL1, GPR62, TM4SF20, SLC2A4, PLAC1, CMTM2, TMED10P1, SMOC2, VSIG4, GRIK1-AS1, PTGES, GJD4, HP, AP1M2, BEGAIN,
IL2RB, CLDN7, RAB41, TMC8, PEBP4, RBMXL2, PGCKA1, ANKRD26P1, CST2, NKD2, EFHB, S100A9, SFRP5, CPEB1, GUSBP4, PRSS2, TMC4, ANKRD30B, AOAH, ASPG, AWAT2, BMP10, FAM194C, C5orf52, CD180,
CEACAM16, CRHR2, CYP7B1, DGKK, DNAJB13, DOC2B, DPPA4, DSPP, ESYT3, FAM163A, FAM181B, GDF10, GRM1, HAPLN2, HCK, HLA-DQA1, HOXB7, HTR3B, KCNJ11, KCNMB2, KCNT1, LIPJ, LPAR4, LRFN5, LRRN1,
MEOX2, NKD1, NKX3-2, NLGN4X, NRADDP, NUP210, PNOC, POU3F2, POU3F3, PRLR, RASGEF1C, RASSF6, RBP4, REN, RFX6, RIMBP2, RIMBP3C, RPL3L, RSPH6A, SCARA5, SCRT1, SERINC4, SFTPA2, SLC25A47, SLC28A1,
SLC7A5P2, SP140, SSTR3, TDRD1, TMEM31, TMPRSS11E, UBXN10, UGT1A6, VSIG8, WNT9B, XDH, XKR7, XPNPEP2, ZBTB7C, CRYAB, MT1F, CYP1B1, FMN1, TXK, MCF2, PLA1A, OMD, HS3ST5, LRRC7, ARR3
